# CPC015 HT29 6H-vincristine sulfate-10.0

Organism: Homo sapiens
Source: Enrichr library LINCS L1000 Chem Pert
Set type: genes differentially expressed after treatment with a drug or compound
Resource: https://clue.io/

Up-regulated or higher (133):
ABCF2 ACTG1 AKR1B1 AKR1C3 ANKRA2 ANXA11 ANXA7 AP1M2 APMAP APOE ARHGAP28 ARHGEF3 ASIC2 ASXL2 ATG9A ATP2B1 ATP5F1D ATXN2L BAHCC1 BAP1 BATF BCLAF1 BIN1 BLTP1 BTD
CA12 CACNG4 CACNG5 CALU CAPN10 CAPZA2 CASP1 CCDC106 CCL18 CCL5 CD244 CD59 CDC14B CDC40 CDH6 CENPS CEP131 CEP72 CFLAR CHRNA4 CLN8 CMAS CMKLR1 COL1A1 CPN2
CREB1 CREB3L1 CTBP2 CUL4B CYP4A11 DCAF11 DKK3 DNAI2 DNAJB2 DNASE1L1 DOC2B DSG2 DTX2 E2F2 EBAG9 EDEM3 EHMT1 ENPP1 EZH2 FAM107A FAM149B1 FDFT1 FOXC2 GABRR2 GDF10
GJB3 GJD2 GNB2 GRAMD1B GTSE1 HAX1 HEBP1 HFE HLA-DRA HLF HLTF HNRNPAB HOMER2 IKBKB IL6ST INO80B ITGB3BP ITGB4 JPT2 KBTBD2 KLK13 KRT19P2 LAMA2 LEPR LRRC14
NALF2 NAXD NFATC3 NOSIP NOX5 NPR2 NR3C1 OGT P4HTM PGRMC1 PIGB PLEKHH3 PNMA2 POP4 PPIL2 RAC2 RADX RBMX RNH1 SATB1 SH3BP5 SLC37A4 SORBS3 SYNGR3 SZRD1
TCERG1 TMEM230 TRPM3 TSC22D3 TSPAN3 UBE2J1 VAV3 ZNF586

Down-regulated or lower (42):
- FOXG1 (forkhead box G1)
- SOS2 (SOS Ras/Rho guanine nucleotide exchange factor 2)
- DENR (density regulated re-initiation and release factor)
- AURKA (aurora kinase A)
- ABHD5 (abhydrolase domain containing 5, lysophosphatidic acid acyltransferase)
- BRAP (BRCA1 associated protein)
- ARHGAP26 (Rho GTPase activating protein 26)
- GPATCH8 (G-patch domain containing 8)
- PROS1 (protein S)
- CAMK2B (calcium/calmodulin dependent protein kinase II beta)
- ABCC8 (ATP binding cassette subfamily C member 8)
- JMJD7 (jumonji domain containing 7)
- ATXN7L1 (ataxin 7 like 1)
- CASP6 (caspase 6)
- CD209 (CD209 molecule)
- BAHD1 (bromo adjacent homology domain containing 1)
- AICDA (activation induced cytidine deaminase)
- NOS3 (nitric oxide synthase 3)
- IFRD2 (interferon related developmental regulator 2)
- ACTL7A (actin like 7A)
- CHIC2 (cysteine rich hydrophobic domain 2)
- EFCAB14 (EF-hand calcium binding domain 14)
- NPRL3 (NPR3 like, GATOR1 complex subunit)
- CLPP (caseinolytic mitochondrial matrix peptidase proteolytic subunit)
- PTK2B (protein tyrosine kinase 2 beta)
- KAZN (kazrin, periplakin interacting protein)
- HESX1 (HESX homeobox 1)
- NFX1 (nuclear transcription factor, X-box binding 1)
- ADGRB1 (adhesion G protein-coupled receptor B1)
- PLCB3 (phospholipase C beta 3)
- CYP1A2 (cytochrome P450 family 1 subfamily A member 2)
- RTL8C (retrotransposon Gag like 8C)
- AMBN (ameloblastin)
- ALDOA (aldolase, fructose-bisphosphate A)
- CASKIN2 (CASK interacting protein 2)
- SHB (SH2 domain containing adaptor protein B)
- ABCC6 (ATP binding cassette subfamily C member 6)
- C1QL1 (complement C1q like 1)
- HIF1A (hypoxia inducible factor 1 subunit alpha)
- ATP5PD (ATP synthase peripheral stalk subunit d)
- AIMP1 (aminoacyl tRNA synthetase complex interacting multifunctional protein 1)
- TP53BP1 (tumor protein p53 binding protein 1)
